Organism: Homo sapiens
Source: Enrichr library LINCS L1000 Chem Pert
Set type: genes differentially expressed after treatment with a drug or compound
Resource: https://clue.io/

Up-regulated or higher (81):
GLA, OLFML2A, CCN3, CCL8, TFRC, RBM39, ADCY1, GCH1, CDC25A, GLUL, MT1X, KLF11, GADD45A, MICB, CXCL10, FUT4, SYBU, H2BC12, RAP1GAP2, HSPA9, PTGER4, CPSF1, LOC388796, PSTPIP2, NAA16,
CDKN1A, MT1F, SLC39A14, H2BC5, GDF15, MT1M, MME, VCPKMT, CA2, MXRA5, DDIT3, GAL, ZNF91, SLC1A3, HHEX, C1orf115, IFRD1, HERC5, PMAIP1, SLC30A1, GADD45B, SESN1, MAX, MT1G, RSL1D1,
UFM1, H2BC12L, RTN1, HSPH1, PPP1R15A, IER5, POLR1D, IRF8, RASA4, CXCL13, TUFT1, MPO, PEG10, SUPV3L1, ASS1, MT1E, ATF3, CCNL1, DHRS2, RNMT, CCNB1IP1, EGR1, DDAH1, N4BP2L2, ELANE,
PPP1R13B, TRIB3, MT1HL1, REPIN1, CHERP, PEG3

Down-regulated or lower (120):
- CD24 (CD24 molecule)
- SORL1 (sortilin related receptor 1)
- ETV1 (ETS variant transcription factor 1)
- IGFBP2 (insulin like growth factor binding protein 2)
- CEMIP2 (cell migration inducing hyaluronidase 2)
- LGALS3 (galectin 3)
- NRIP1 (nuclear receptor interacting protein 1)
- IER3 (immediate early response 3)
- SOX10 (SRY-box transcription factor 10)
- S100A11 (S100 calcium binding protein A11)
- GLRX (glutaredoxin)
- SKIC8 (SKI8 subunit of superkiller complex)
- CEACAM6 (CEA cell adhesion molecule 6)
- ALDH1A3 (aldehyde dehydrogenase 1 family member A3)
- SRPX (sushi repeat containing protein X-linked)
- PSIP1 (PC4 and SRSF1 interacting protein 1)
- ROBO1 (roundabout guidance receptor 1)
- ABCC4 (ATP binding cassette subfamily C member 4 (PEL blood group))
- SLC1A1 (solute carrier family 1 member 1)
- TNC (tenascin C)
- PLP2 (proteolipid protein 2)
- AKR1C1 (aldo-keto reductase family 1 member C1)
- TGFBI (transforming growth factor beta induced)
- LGR4 (leucine rich repeat containing G protein-coupled receptor 4)
- TLE1 (TLE family member 1, transcriptional corepressor)
- AMIGO2 (adhesion molecule with Ig like domain 2)
- ZMIZ1 (zinc finger MIZ-type containing 1)
- WNT5A (Wnt family member 5A)
- MLLT11 (MLLT11 transcription factor 7 cofactor)
- DUSP4 (dual specificity phosphatase 4)
- IGFBP3 (insulin like growth factor binding protein 3)
- SEL1L3 (SEL1L family member 3)
- TGFBR2 (transforming growth factor beta receptor 2)
- WWTR1 (WW domain containing transcription regulator 1)
- ERBB3 (erb-b2 receptor tyrosine kinase 3)
- SYNM (synemin)
- LGALS3BP (galectin 3 binding protein)
- ADGRG1 (adhesion G protein-coupled receptor G1)
- ARPC1B (actin related protein 2/3 complex subunit 1B)
- EML3 (EMAP like 3)
- PPA2 (inorganic pyrophosphatase 2)
- CIRBP (cold inducible RNA binding protein)
- EDNRB (endothelin receptor type B)
- AKAP7 (A-kinase anchoring protein 7)
- DDR1 (discoidin domain receptor tyrosine kinase 1)
- ARL6IP5 (ARF like GTPase 6 interacting protein 5)
- PDGFRA (platelet derived growth factor receptor alpha)
- ALDH3A2 (aldehyde dehydrogenase 3 family member A2)
- WFDC2 (WAP four-disulfide core domain 2)
- SLC26A2 (solute carrier family 26 member 2)
- TSPAN13 (tetraspanin 13)
- FAM162A (family with sequence similarity 162 member A)
- TMX4 (thioredoxin related transmembrane protein 4)
- WDR1 (WD repeat domain 1)
- JAG1 (jagged canonical Notch ligand 1)
- NT5E (5'-nucleotidase ecto)
- SLC16A4 (solute carrier family 16 member 4)
- TLR4 (toll like receptor 4)
- LPXN (leupaxin)
- SCRG1 (stimulator of chondrogenesis 1)
- PPIC (peptidylprolyl isomerase C)
- BEX3 (brain expressed X-linked 3)
- DDX17 (DEAD-box helicase 17)
- GPX3 (glutathione peroxidase 3)
- DLGAP5 (DLG associated protein 5)
- BASP1 (brain abundant membrane attached signal protein 1)
- EPB41L2 (erythrocyte membrane protein band 4.1 like 2)
- KIF14 (kinesin family member 14)
- EFNB2 (ephrin B2)
- FLRT3 (fibronectin leucine rich transmembrane protein 3)
- CDH19 (cadherin 19)
- SRI (sorcin)
- CCNA2 (cyclin A2)
- MAP7 (microtubule associated protein 7)
- ST3GAL5 (ST3 beta-galactoside alpha-2,3-sialyltransferase 5)
- HLA-DMA (major histocompatibility complex, class II, DM alpha)
- AURKA (aurora kinase A)
- PFDN4 (prefoldin subunit 4)
- GALE (UDP-galactose-4-epimerase)
- SERPINA3 (serpin family A member 3)
- SELENOP (selenoprotein P)
- TACSTD2 (tumor associated calcium signal transducer 2)
- PTGDS (prostaglandin D2 synthase)
- GULP1 (GULP PTB domain containing engulfment adaptor 1)
- SPARC (secreted protein acidic and cysteine rich)
- PLPP2 (phospholipid phosphatase 2)
- TIAM1 (TIAM Rac1 associated GEF 1)
- COL1A2 (collagen type I alpha 2 chain)
- IL1R1 (interleukin 1 receptor type 1)
- LTBP1 (latent transforming growth factor beta binding protein 1)
- EPHA3 (EPH receptor A3)
- CYB5A (cytochrome b5 type A)
- FZD7 (frizzled class receptor 7)
- FABP7 (fatty acid binding protein 7)
- MARCKS (myristoylated alanine rich protein kinase C substrate)
- PCDH9 (protocadherin 9)
- ANXA4 (annexin A4)
- DHRS3 (dehydrogenase/reductase 3)
- EHBP1 (EH domain binding protein 1)
- SGK1 (serum/glucocorticoid regulated kinase 1)
- BCHE (butyrylcholinesterase)
- CD59 (CD59 molecule (CD59 blood group))
- TM4SF1 (transmembrane 4 L six family member 1)
- NES (nestin)
- TSPAN8 (tetraspanin 8)
- MVP (major vault protein)
- TFPI (tissue factor pathway inhibitor)
- CAST (calpastatin)
- FDFT1 (farnesyl-diphosphate farnesyltransferase 1)
- DCPS (decapping enzyme, scavenger)
- AQP3 (aquaporin 3 (Gill blood group))
- CXCL14 (C-X-C motif chemokine ligand 14)
- CFI (complement factor I)
- ID4 (inhibitor of DNA binding 4)
- ZCCHC24 (zinc finger CCHC-type containing 24)
- S100B (S100 calcium binding protein B)
- PMEPA1 (prostate transmembrane protein, androgen induced 1)
- HPGD (15-hydroxyprostaglandin dehydrogenase)
- CSGALNACT1 (chondroitin sulfate N-acetylgalactosaminyltransferase 1)
- TIMP1 (TIMP metallopeptidase inhibitor 1)

Gene list: LJP006 A375 24H-A443654-0.12
